Organism: Homo sapiens
Source: Harmonizome dataset Tahoe Therapeutics Tahoe 100M Perturbation Atlas
Set type: drug perturbation
Association: gene-drug perturbation associations by differential expression of gene following drug perturbation
Measurement: gene expression by RNA-seq

Increased expression (100):
- ABTB2 (ankyrin repeat and BTB domain containing 2)
- AKAP12 (A-kinase anchoring protein 12)
- HIVEP2 (HIVEP zinc finger 2)
- ZSWIM6 (zinc finger SWIM-type containing 6)
- NTN4 (netrin 4)
- ABL2 (ABL proto-oncogene 2, non-receptor tyrosine kinase)
- INTS6 (integrator complex subunit 6)
- PLOD2 (procollagen-lysine,2-oxoglutarate 5-dioxygenase 2)
- AADAC (arylacetamide deacetylase)
- HSP90B1 (heat shock protein 90 beta family member 1)
- ANKRD28 (ankyrin repeat domain 28)
- SIPA1L1 (signal induced proliferation associated 1 like 1)
- MAGI2 (membrane associated guanylate kinase, WW and PDZ domain containing 2)
- HIPK2 (homeodomain interacting protein kinase 2)
- NEDD4L (NEDD4 like E3 ubiquitin protein ligase)
- GFPT2 (glutamine--fructose-6-phosphate transaminase 2)
- ARIH1 (ariadne RBR E3 ubiquitin protein ligase 1)
- NFATC2 (nuclear factor of activated T cells 2)
- HMGA2 (high mobility group AT-hook 2)
- GRB10 (growth factor receptor bound protein 10)
- PPP1R15A (protein phosphatase 1 regulatory subunit 15A)
- SMAD3 (SMAD family member 3)
- ERRFI1 (ERBB receptor feedback inhibitor 1)
- PALM2AKAP2 (PALM2 and AKAP2 fusion)
- MYO10 (myosin X)
- LAMC1 (laminin subunit gamma 1)
- SOD2 (superoxide dismutase 2)
- FOS (Fos proto-oncogene, AP-1 transcription factor subunit)
- ALCAM (activated leukocyte cell adhesion molecule)
- CAMK1D (calcium/calmodulin dependent protein kinase ID)
- UBR5 (ubiquitin protein ligase E3 component n-recognin 5)
- ZNF638 (zinc finger protein 638)
- WAC (WW domain containing adaptor with coiled-coil)
- RCOR1 (REST corepressor 1)
- FOSB (FosB proto-oncogene, AP-1 transcription factor subunit)
- MYH9 (myosin heavy chain 9)
- SVIL (supervillin)
- SEPTIN9 (septin 9)
- MACF1 (microtubule actin crosslinking factor 1)
- GBE1 (1,4-alpha-glucan branching enzyme 1)
- MBNL1 (muscleblind like splicing regulator 1)
- MYC (MYC proto-oncogene, bHLH transcription factor)
- HNRNPA1 (heterogeneous nuclear ribonucleoprotein A1)
- STK38L (serine/threonine kinase 38 like)
- BHLHE40 (basic helix-loop-helix family member e40)
- YBX1 (Y-box binding protein 1)
- GAREM1 (GRB2 associated regulator of MAPK1 subtype 1)
- EXT1 (exostosin glycosyltransferase 1)
- VMP1 (vacuole membrane protein 1)
- HNRNPC (heterogeneous nuclear ribonucleoprotein C)
- CRIM1 (cysteine rich transmembrane BMP regulator 1)
- RFFL (ring finger and FYVE like domain containing E3 ubiquitin protein ligase)
- ITPR1 (inositol 1,4,5-trisphosphate receptor type 1)
- ERN1 (endoplasmic reticulum to nucleus signaling 1)
- NAV2 (neuron navigator 2)
- ATP2B1 (ATPase plasma membrane Ca2+ transporting 1)
- RHCG (Rh family C glycoprotein)
- TGFB1 (transforming growth factor beta 1)
- ASCC3 (activating signal cointegrator 1 complex subunit 3)
- OXSR1 (oxidative stress responsive kinase 1)
- EEF2 (eukaryotic translation elongation factor 2)
- KSR1 (kinase suppressor of ras 1)
- QKI (QKI, KH domain containing RNA binding)
- PDLIM5 (PDZ and LIM domain 5)
- LHFPL2 (LHFPL tetraspan subfamily member 2)
- DYRK1A (dual specificity tyrosine phosphorylation regulated kinase 1A)
- EEF1A1 (eukaryotic translation elongation factor 1 alpha 1)
- P4HA1 (prolyl 4-hydroxylase subunit alpha 1)
- TANC2 (tetratricopeptide repeat, ankyrin repeat and coiled-coil containing 2)
- NHS (NHS actin remodeling regulator)
- MKLN1 (muskelin 1)
- ZEB1 (zinc finger E-box binding homeobox 1)
- COPA (coat protein complex I subunit alpha)
- NOTCH2 (notch receptor 2)
- CRY1 (cryptochrome circadian regulator 1)
- BAZ1A (bromodomain adjacent to zinc finger domain 1A)
- TTC3 (tetratricopeptide repeat domain 3)
- EFNA5 (ephrin A5)
- MAST4 (microtubule associated serine/threonine kinase family member 4)
- FHIP1A (FHF complex subunit HOOK interacting protein 1A)
- ANO6 (anoctamin 6)
- HILPDA (hypoxia inducible lipid droplet associated)
- ANKRD33B (ankyrin repeat domain 33B)
- VCL (vinculin)
- CTBP2 (C-terminal binding protein 2)
- TRIO (trio Rho guanine nucleotide exchange factor)
- NABP1 (nucleic acid binding protein 1)
- APLP2 (amyloid beta precursor like protein 2)
- FERMT2 (FERM domain containing kindlin 2)
- PCBP2 (poly(rC) binding protein 2)
- NHSL1 (NHS like 1)
- GALNT1 (polypeptide N-acetylgalactosaminyltransferase 1)
- GPR176 (G protein-coupled receptor 176)
- CAPRIN2 (caprin family member 2)
- BNIP3 (BCL2 interacting protein 3)
- CACNA2D3 (calcium voltage-gated channel auxiliary subunit alpha2delta 3)
- ATF7 (activating transcription factor 7)
- IL1R1 (interleukin 1 receptor type 1)
- SSBP2 (single stranded DNA binding protein 2)
- SOS1 (SOS Ras/Rac guanine nucleotide exchange factor 1)

Decreased expression (100):
NAMPT, TMSB10, PDE4D, OSMR, HIF1A, PTPN12, NPC1, ZMYND8, CXCL8, NRP1, GPRC5A, CDCP1, STC1, PTGS2, RBMS3, TFPI2, RAB27B, GAPDH, S100A6, ABCA1, VIM, CD55, PSD3, TPT1, LRRFIP1,
TIMP1, IFI6, GLCCI1, GPC6, SERPINE2, B2M, ETV6, FNDC3B, SERPINE1, RBM39, DPYD, CSGALNACT1, PTPRR, IFI16, STAT1, NDRG1, GCC2, POTEF, USP34, ZEB2, SPRED2, TMEM165, NCOA7, RPS21, TM4SF1,
ANKRD12, CTNND1, SOS2, HLA-B, RB1CC1, PAPPA, RALA, KLF6, TFPI, SOX4, TMSB4X, RNF149, ZFP36L1, BTG1, RASSF8, PID1, RPL35A, DOCK5, PCNX1, CAB39, HMGA1, CYP1B1, IL1B, GPAT3, TPM4,
SYNJ2, APBB2, DAAM1, MBD5, KMT2C, DDX60L, WSB1, ARID5B, ZBTB20, TRPC4AP, RPL34, DLG1, ANXA10, RAD51B, PTP4A2, PRELID2, IFITM3, ADD3, MAP3K2, SLC38A1, ENOSF1, HSPA5, TGFBR2, CEMIP, SLC6A6

Gene set: Mitoxantrone (dihydrochloride)_NCI-H1792
Mitoxantrone (dihydrochloride) perturbation in NCI-H1792 cell line (Tahoe Therapeutics)
